Analyzing Circrnas Predict Competing GSE86202 1
Homo sapiens, Enrichr library RNAseq Automatic GEO Signatures Human

Study: GSE86202
Set type: genes differentially expressed between conditions of a GEO RNA-seq study

Up-regulated or higher (250):
ABCC3, ABHD4, AC009022.1, ACKR3, ADM, AEBP1, AJUBA, AKT1, AL358113.1, ALKBH4, ANXA2R, AR, ARL6IP6, BCAN, BCL7C, BIRC5, BRAT1, BTG3, BTN2A3P, BUB1, C1orf94, C6orf141, CA9, CAD, CASP2,
CCDC102A, CCDC169-SOHLH2, CDC25B, CDCA5, CDCA7, CELSR1, CENPA, CENPF, CHPF, CHRDL2, CHST14, CLBA1, CLDN15, CLDN3, CLEC18B, CLEC18C, CNPY4, COL22A1, COL6A1, CPXM1, CRISPLD1, CUL7, CXCL8, CYREN, DAG1,
DDR1, DENND2A, DLL3, DNAAF5, DNAH9, DRAXIN, DSPP, DYNC2I2, E2F7, EBF4, EFNA2, EN2, EPHB4, ERBB2, ESPL1, EVC, EZH2, FAM181A, FANCI, FASTKD4, FBXO17, FGF11, FNDC11, FOLR1, FZD1,
FZD2, GINS1, GJA3, GLI2, GOLGA2P10, GPC1, GPC2, GPR156, GPR39, GSC, GTF2IRD1, H1-2, H1-3, H1-4, H2AC11, H2AC12, H2AC13, H2AC16, H2BC11, H2BC12, H2BC12L, H2BC13, H2BC15, H2BC5, H2BC8,
H2BC9, H3C11, H3C13, H3C14, H3C15, H3C4, H3C7, H3C8, HILPDA, HJURP, HLA-A, HMGB2, HOXA10, HOXA5, HOXA6, HOXA7, HOXB2, HOXB3, HOXB4, HOXB7, HOXC10, HOXC6, HOXC8, HOXD9, HROB,
HS3ST3A1, HS3ST3B1, HSPA6, HYDIN, IGFBP2, IGFBP3, INAVA, INPPL1, INTS15, JUN, KIF15, KIF2C, KIF4A, KIF7, KIFC1, KISS1R, KRT75, LAMA5, LEMD2, LGALS3, LPL, LTBP3, MAGED4, MASP1, MCM7,
MDK, MEX3A, MEX3C, MRC2, MSH5, MSI1, MYCL, NCAPG, NES, NHSL1, NKX2-5, NOTCH1, NSUN7, NT5DC2, NUF2, OBSL1, OCIAD2, P2RY1, PCDHB7, PCDHB8, PCGF2, PCSK5, PDIA4, PFKFB4, PGPEP1,
PHF19, PHLDA1, PIF1, PILRB, PIMREG, PITX1, PLK1, POC1A, POFUT2, POLD2, POU3F2, PRC1, PTBP1, PTK7, PXDC1, RAB13, RAVER1, REPIN1, ROBO3, RP1-34B20.21, RP11-368J22.2, RP11-566K11.2, RRM2, SALL3, SDK1,
SEMA5B, SHOX2, SMO, SNCAIP, SNTB1, SOWAHC, SOX11, SOX2, SOX21, SOX4, SOX9, SPAG4, STC2, TBL2, TCF3, TEAD2, TEAD3, TERT, TEX22, TGIF1, TGIF2, TGIF2-RAB5IF, TIMELESS, TMEM158, TMEM231,
TNRC18, TP53, TPX2, TRIB3, TRIM56, TSPAN11, TTK, TYMS, UBE2C, UCN2, UHRF1, VANGL2, VAV2, VEGFA, VEPH1, WEE1, ZBTB42, ZIC1, ZNF282, ZNF311, ZNF316, ZNF395, ZNF512B, ZNF853, ZSCAN12P1

Down-regulated or lower (250):
TCERG1L, MTMR7, GABRD, ST8SIA3, LRFN5, TENM2, CCKBR, WI2-1896O14.1, AJAP1, TRPV6, FBXO41, NRXN3, GRM3, PLCH2, PPP3CB, RBM11, CDKL5, STX1A, EDIL3, ATP8A1, SNAP25, PPP4R4, RP11-441M10.1, SLC2A13, GRM7,
KCNQ3, TUBB4A, SLC17A6, TMEM144, TMEM130, PPP2R2C, FRRS1L, PEX5L, HPCAL4, CHRM1, SCN3B, PSD, CKMT1B, RASAL1, SYNJ1, FAM163B, VSNL1, GABRA4, BCAS1, RAB40B, GALNT9, AMER3, PHYHIP, WNT10B, ATP6V1G2,
RAB3C, SNCA, DUSP26, PCDH11X, ANO4, SLITRK4, CACNA1E, CACNG3, DOC2A, ETNPPL, NPTXR, STYK1, HSPA12A, PLP1, CUX2, PDE2A, GABARAPL1, XKR7, SHTN1, HCN2, CES4A, SNCG, RSPO3, GNG3, P2RY12,
NEFH, CAMK2A, CNDP1, SEPTIN4, TMEM151B, PCSK2, UNC5A, UNC5D, ATP8A2, SLC7A14, C1QTNF4, MYT1L, NSF, STX1B, RAB11FIP4, ATOH7, SHISAL1, SNCB, SHANK2, SGIP1, CERCAM, CELF4, RGPD6, NEURL1, GALNTL6,
KCTD16, RYR2, RAP1GAP2, CAMK1G, CREG2, NPTN, SLC6A17, RBFOX1, GABRA2, CACNA1D, SYNGR1, ZNF831, APOD, MAP7D2, NALF1, CHGA, NRIP3, MTURN, RUNDC3A, SYN1, CNTN1, KCNS2, ELFN2, CPLX1, NOS1,
GNAL, HECW1, CNTN4, ARHGAP44, CNTNAP2, KCNA4, PHF24, ARRB1, MAL2, GOT1, SYT1, GLS, TTC9B, ABCG4, NKAIN2, PRKCZ, SHISA7, MPP7, GLT1D1, SLC6A7, DOCK5, VSTM2L, GABRA5, ERC2, GAD1,
SYN2, SYT13, ANK3, SGSM1, RASGEF1A, PIP5K1B, NECAP1, SPTB, UGT8, INA, PPP1R14A, KLK5, CDH18, SVOP, KIF5A, LGI3, DNM1, SGCD, BSN, HS6ST3, FAM153CP, SSTR1, NMNAT2, MAPK8IP2, PAK6,
CAMKK1, GABRG3, PITPNM3, SYNPR, RELN, AK5, GRIN3A, PTER, SCN2A, RANBP3L, SYP, NGEF, PAK3, FAM153A, ATCAY, DLGAP2, HPRT1, DIO2, SPHKAP, CHGB, CNTN3, RGS4, GABRA1, PACSIN1, CPEB3,
IQSEC3, STXBP6, HTR2A, CALN1, VIP, FAM153B, GUCY1B1, SULT4A1, GRM5, VIPR1, TF, DLG2, STXBP1, PTPRR, FSTL5, GPR26, NALCN, NSG2, PPP1R16B, KIF5C, GDA, SMIM10L2B, NRXN1, PRMT8, PCP4L1,
ASIC2, AC255361.1, RASGRF1, SRCIN1, HTR5A, DNAJC6, KLHL1, GABRB2, CELF5, UNC13A, DYNC1I1, PWWP3B, LHX6, ELAVL2, TYRP1, SYT4, DNM3, NAPB, ANKS1B, SYNDIG1, GRIP1, CDH12, KIAA0513, ENPP2, DBNDD2
